MTMR6
Homo sapiens, CM4AI KOLF21J CRISPRi Gene Perturbation Atlas, Harmonizome

Up-regulated genes (303):
ADAT2 NAT2 ANO4 ALDH3A1 LYL1 CASQ1 DPRX ENDOU KCNK9 TRAF7 RFX6 SOX30 CIMAP1D ASTN2 MORN3 CNTN6 PLA2G4D OPLAH PPP1R14D TMEM179 LBP FOXE1 DEFB109B ANKRD2 GPR62
CNDP1 OR2A1 TEX29 KCNK7 CATIP CDHR2 CFAP184 CEP295 BARX2 VN1R1 PPP1R3D EI24 ELOA2 TEX101 TAFA3 PNOC LCP2 RGPD4 TRIM68 GOLGA8T KCNRG PGA5 P2RX3 CACNA2D3 TSEN54
MEF2D RAP1GAP2 ABI3 MCPH1 SLC10A4 SIAH1 PCDHGA4 KLF2 RNF187 C3orf22 FRK FGF7 PHF19 CX3CR1 ETV3L PLPP7 DLK2 GLIPR1L2 PCP4L1 CCDC195 CSPG4 PREX2 SLC6A18 HORMAD1 TPPP2
ANKRD34A DCX UBA7 NPBWR1 PRSS41 CCDC91 TPBGL WDR64 ABLIM3 ACSL6 IL1R1 LGALS4 CST11 SYDE2 PIAS4 C3AR1 TCF25 LMNTD2 SERPINB8 AKR1C2 NKX2-2 BIN2 CLDN14 WDFY3 VIT
DDX60 FBXO43 IQCN CKAP4 WNT4 TRIM67 FOXL2 CFAP65 CNTNAP4 TEX46 BCL2L15 LHX3 FA2H TMEM132D KBTBD13 S100A1 CTSL NPY2R BLNK FYN SPAG6 GDNF TTC16 NOC2L CHRNA1
CYLC1 OOSP3 BHLHE40 OAS2 FLI1 ABCA10 SLC6A7 PRH1 CHI3L2 PXT1 KPTN C17orf113 OLIG1 WDR87 PPTC7 SCN10A DDHD1 SLC6A1 GPR37L1 HOGA1 USF1 TUBD1 PLA1A LTBP2 DMRTC2
NR2E1 APOBEC3A ZYG11B LTF TPPP CD70 C2orf42 CLCNKB PCCA NAA11 SCN4A DAND5 ANK1 CORO1A HLX LRRC70 NOL11 PCDHGB3 ABHD13 PLA2G4E CD3D NRN1L SDCCAG8 CD86 ZNF26
GIMAP2 ORC4 TLE6 FBXO15 TTN EZHIP CCDC154 ADAMTSL5 ZNF99 XKR7 TCP11X2 PCDHB15 TMDD1 CRTAM DBH SEPHS2 ZNF593OS ARSF GINM1 INTS12 NTRK2 SPATA31E1 DBN1 SLC47A1 CHST4
AQP6 PNP NXPH4 IZUMO4 RAX2 SLC5A9 SLC26A7 CLDND2 CRLF2 C1orf146 GNAT3 KCNT1 TTR ADAT3 ZNF611 METTL21A COMMD5 CLDN34 MPP1 CBFA2T3 NXPE1 ZNF576 NT5DC4 ARHGAP27 GTF2F1
CCDC166 TNFRSF8 HLA-DQB2 PIGZ PLAAT5 WNT9B ECM1 HPCAL4 ADGRG3 LRSAM1 RFPL4A CD80 SLC15A5 PIRT MBNL3 TMEM150B CIMAP2 TXLNA OR6B1 FOXP2 MAB21L2 BROX UTS2R GPATCH4 BTBD19
MYOC H2BC17 RAB40C LRRK2 CLCN1 SF3B3 NOTCH4 CRIP1 PROB1 SMIM22 CSNK2A3 CXCL14 HMGN2 LGALS7B MESP1 SUN3 MMP20 P2RX7 NOX1 CD46 TIPE2 CRYGN DES ADRB1 NCCRP1
ST6GALNAC1 MISP ADAMTS5 PMP2 GH1 STAM2 SYCE2 ISL1 GRAP ANKRD65 C22orf42 CFAP206 ZNF251 LRRC55 EDIL3 DCST1 TSPAN1 THBD TLR6 GREM1 SPINT4 PCDHB2 C6orf118 CADPS2 MEGF9
SHARPIN JCHAIN CDH17
